CPC003 VCAP 24H-estradiol-10.0
Homo sapiens, Enrichr library LINCS L1000 Chem Pert

Set type: genes differentially expressed after treatment with a drug or compound
Resource: https://clue.io/

Up-regulated or higher (134):
AAGAB, AASS, ABCC5, ADCYAP1, ADH5, AIF1, ALDH1L1, ARHGEF10, ARHGEF3, ASB4, ASMTL, ATN1, ATRAID, AZGP1, BIRC3, BNIP3, BRF2, BTBD7, CACYBP, CAD, CAST, CCDC144A, CD1C, CDC42EP4, CEP170,
CEP76, CHRM2, CMAS, COMMD8, COX7A2L, CRBN, CTDSP2, CTSZ, CYP2C9, CYP4A11, DBR1, DEFB1, DNMT1, DPF2, DUT, ELL2, EPHX2, EPS8, FLNA, FOXF1, FOXI1, GCLC, GFUS, GNA11, GTPBP8,
HDGFL3, HGD, HMBS, HNF4G, HOMER2, HS3ST3A1, IDH3A, IER3, IFNAR1, IFT74, IL16, INF2, INO80B, JPT2, KATNA1, KAZN, KCNK15, KCNS1, KDELR2, KDM4A, KHDRBS3, KIAA0509, KRT31, LAP3, LGR4,
LIMCH1, LMO4, MACF1, MAMLD1, MAP4K5, MAU2, MDN1, MMP2, MOG, MPP3, MPZL1, MSX1, MUC5B, MVB12B, NPRL3, NR3C1, NRXN2, NUDT9, NUP210, OAT, OR2J3, OSBPL7, P2RY13, P2RY14, P2RY2,
PDE4DIP, PDK3, PIK3C3, PKP3, PLPP3, PNOC, PPFIBP2, PPP2R5D, PPP6R1, PRKCH, PRKX, PRPF18, PRR14, PRR16, PSMD10, PYCR3, RBCK1, RFC5, RNF167, SOS2, SPICE1, STK38, SYT11, TAPBPL, TAX1BP1,
TBC1D1, TCTN1, TIMM44, TIMM8A, TM6SF1, TNFRSF11B, UGDH, XK, ZNF365

Down-regulated or lower (106):
IL1B, CDKL5, CD84, CCPG1, DENR, CCL5, GRID2, ADAMTS2, SMNDC1, CNTLN, OXCT1, C10orf95, HROB, GM2A, DUSP3, CPNE6, DIDO1, PRDM16, DNPH1, DEGS1, LAGE3, ANO10, OPLAH, ALDH18A1, CASP10,
ESRRA, IL27RA, CACNB1, NOLC1, BABAM2, ABHD2, PRKACA, FGFR2, NCAPD2, PIP4K2B, QTMAN, AKR1C1, IGFBP1, ILK, CD47, ANKRD36BP2, ZMYND11, CAPRIN2, TMCO1, CREB3L1, BTN3A1, ACTB, ATP5PF, AMIGO2, EXTL1,
KIF14, CLN3, ARHGAP35, DRD3, CD86, FAM120A, PLXND1, TGFBR2, EFCAB14, PIN1, DOC2B, ABCD1, RETREG2, DAXX, PSME2, RPN1, COPE, DPY19L2P2, CIAO3, MYL9, GAR1, NALF2, CSH1, BAHD1, LINC00574,
EHMT1, CLDN9, CAV2, CAV1, SMAD3, GALR3, CHMP6, DICER1, GFI1B, KNOP1, FAM163A, ATG3, EGFR, ETV6, POLB, TPD52L2, DDX28, PLEKHJ1, EPHA7, NOS2, UBE3B, STAT5B, AFF1, EPOR, KHDC4,
DUS2, BEX4, RASA1, FERMT2, MFNG, ABCF3
